# BRD-U51024685_HG-6-64-01_A375_24_h_1.11_um

Organism: Homo sapiens
Source: Harmonizome dataset LINCS L1000 CMAP Signatures of Differentially Expressed Genes for Small Molecules
Set type: small molecule perturbation
Association: gene-small molecule associations by differential expression of gene following small molecule perturbation
Measurement: gene expression by L1000 assay

Increased expression (141):
- 1060P11.3
- AARS1 (alanyl-tRNA synthetase 1)
- ACKR3 (atypical chemokine receptor 3)
- ADCY9 (adenylate cyclase 9)
- AHNAK2 (AHNAK nucleoprotein 2)
- ALDH3B1 (aldehyde dehydrogenase 3 family member B1)
- ALDH6A1 (aldehyde dehydrogenase 6 family member A1)
- ANXA4 (annexin A4)
- ARHGEF2 (Rho/Rac guanine nucleotide exchange factor 2)
- ASAH1 (N-acylsphingosine amidohydrolase 1)
- ASNS (asparagine synthetase (glutamine-hydrolyzing))
- ASS1 (argininosuccinate synthase 1)
- ATF4 (activating transcription factor 4)
- BTG1 (BTG anti-proliferation factor 1)
- C1RL (complement C1r subcomponent like)
- CAMLG (calcium modulating ligand)
- CARS1 (cysteinyl-tRNA synthetase 1)
- CBLB (Cbl proto-oncogene B)
- CBS (cystathionine beta-synthase)
- CCN3 (cellular communication network factor 3)
- CCNB1IP1 (cyclin B1 interacting protein 1)
- CCPG1 (cell cycle progression 1)
- CD55 (CD55 molecule (Cromer blood group))
- CDIPT (CDP-diacylglycerol--inositol 3-phosphatidyltransferase)
- CEBPB (CCAAT enhancer binding protein beta)
- CFB (complement factor B)
- CFD (complement factor D)
- COL11A1 (collagen type XI alpha 1 chain)
- COLEC12 (collectin subfamily member 12)
- COPA (coat protein complex I subunit alpha)
- CRABP2 (cellular retinoic acid binding protein 2)
- CTDSP2 (CTD small phosphatase 2)
- CTSD (cathepsin D)
- CTSK (cathepsin K)
- DDIT3 (DNA damage inducible transcript 3)
- DGLUCY (D-glutamate cyclase)
- DIAPH2 (diaphanous related formin 2)
- DNAJB2 (DnaJ heat shock protein family (Hsp40) member B2)
- EFNA1 (ephrin A1)
- EPHA3 (EPH receptor A3)
- EPS8 (EGFR pathway substrate 8, signaling adaptor)
- F11R (F11 receptor)
- FOXO4 (forkhead box O4)
- FTH1 (ferritin heavy chain 1)
- GAB2 (GRB2 associated binding protein 2)
- GABARAP (GABA type A receptor-associated protein)
- GBP2 (guanylate binding protein 2)
- GSDMB (gasdermin B)
- GSN (gelsolin)
- GULP1 (GULP PTB domain containing engulfment adaptor 1)
- H2AC6 (H2A clustered histone 6)
- H2BC5 (H2B clustered histone 5)
- HADHA (hydroxyacyl-CoA dehydrogenase trifunctional multienzyme complex subunit alpha)
- HERC6 (HECT and RLD domain containing E3 ubiquitin protein ligase family member 6)
- HERPUD1 (homocysteine inducible ER protein with ubiquitin like domain 1)
- HIGD2A (HIG1 hypoxia inducible domain family member 2A)
- HLA-E (major histocompatibility complex, class I, E)
- HMOX1 (heme oxygenase 1)
- HPGD (15-hydroxyprostaglandin dehydrogenase)
- HS1BP3 (HCLS1 binding protein 3)
- IFI6 (interferon alpha inducible protein 6)
- IFITM1 (interferon induced transmembrane protein 1)
- IGBP1 (immunoglobulin binding protein 1)
- IRS2 (insulin receptor substrate 2)
- ISG15 (ISG15 ubiquitin like modifier)
- KLF9 (KLF transcription factor 9)
- KLHL24 (kelch like family member 24)
- LETMD1 (LETM1 domain containing 1)
- LOX (lysyl oxidase)
- LTBP3 (latent transforming growth factor beta binding protein 3)
- MAGEA3 (MAGE family member A3)
- MAGED2 (MAGE family member D2)
- MAP1B (microtubule associated protein 1B)
- MAP7 (microtubule associated protein 7)
- MINDY1 (MINDY lysine 48 deubiquitinase 1)
- MTMR11 (myotubularin related protein 11)
- MTSS1 (MTSS I-BAR domain containing 1)
- MVP (major vault protein)
- MXI1 (MAX interactor 1, dimerization protein)
- MYO1D (myosin ID)
- NACC2 (NACC family member 2)
- NEAT1 (nuclear paraspeckle assembly transcript 1)
- NFE2L1 (NFE2 like bZIP transcription factor 1)
- NNT (nicotinamide nucleotide transhydrogenase)
- NOP53 (NOP53 ribosome biogenesis factor)
- NRCAM (neuronal cell adhesion molecule)
- NUPR1 (nuclear protein 1, transcriptional regulator)
- OBSL1 (obscurin like cytoskeletal adaptor 1)
- ORAI3 (ORAI calcium release-activated calcium modulator 3)
- OSBPL1A (oxysterol binding protein like 1A)
- PAM (peptidylglycine alpha-amidating monooxygenase)
- PBXIP1 (PBX homeobox interacting protein 1)
- PCK2 (phosphoenolpyruvate carboxykinase 2, mitochondrial)
- PDCD4 (programmed cell death 4)
- PDGFD (platelet derived growth factor D)
- PGAP3 (post-GPI attachment to proteins phospholipase 3)
- PJA2 (praja ring finger ubiquitin ligase 2)
- PLAAT3 (phospholipase A and acyltransferase 3)
- PNRC1 (proline rich nuclear receptor coactivator 1)
- POLD4 (DNA polymerase delta 4, accessory subunit)
- PPIB (peptidylprolyl isomerase B)
- PPIC (peptidylprolyl isomerase C)
- PROM1 (prominin 1)
- PRUNE2 (prune homolog 2 with BCH domain)
- PYCARD (PYD and CARD domain containing)
- RABAC1 (Rab acceptor 1)
- RHOQ (ras homolog family member Q)
- RPL31 (ribosomal protein L31)
- RPS6KA2 (ribosomal protein S6 kinase A2)
- SARS1 (seryl-tRNA synthetase 1)
- SELENBP1 (selenium binding protein 1)
- SERINC3 (serine incorporator 3)
- SERPINF1 (serpin family F member 1)
- SFXN3 (sideroflexin 3)
- SIDT2 (SID1 transmembrane family member 2)
- SLC35E2B (solute carrier family 35 member E2B)
- SLC67A1 (solute carrier family 67 member 1)
- SNHG32 (small nucleolar RNA host gene 32)
- SPATA20 (spermatogenesis associated 20)
- SPP1 (secreted phosphoprotein 1)
- ST6GALNAC2 (ST6 N-acetylgalactosaminide alpha-2,6-sialyltransferase 2)
- SULF1 (sulfatase 1)
- SULT1A1 (sulfotransferase family 1A member 1)
- SULT1A2 (sulfotransferase family 1A member 2)
- SYNGR3 (synaptogyrin 3)
- TCF25 (TCF25 ribosome quality control complex subunit)
- TFPI (tissue factor pathway inhibitor)
- THBS3 (thrombospondin 3)
- TNFSF10 (TNF superfamily member 10)
- TPD52L1 (TPD52 like 1)
- TPP1 (tripeptidyl peptidase 1)
- TPPP3 (tubulin polymerization promoting protein family member 3)
- TRAPPC6A (trafficking protein particle complex subunit 6A)
- TRIB3 (tribbles pseudokinase 3)
- TRIM2 (tripartite motif containing 2)
- TSC22D3 (TSC22 domain family member 3)
- TXNIP (thioredoxin interacting protein)
- VAT1 (vesicle amine transport 1)
- WARS1 (tryptophanyl-tRNA synthetase 1)
- WDR13 (WD repeat domain 13)
- WIPI1 (WD repeat domain, phosphoinositide interacting 1)

Decreased expression (197):
ACAT2, ADAM19, ALDH1A3, ALOX15B, AMD1, ANP32E, ANPEP, ARHGDIB, ASF1B, ASPM, ATAD2, AURKA, AURKB, BIRC5, BRCA1, BUB1, BUB1B, BUB3, CCNA2, CCNF, CD24, CDC20, CDC25A, CDC45, CDC6,
CDCA3, CDCA4, CDCA8, CDK1, CDKN3, CENPF, CENPU, CEP55, CHAF1A, CHIC2, CKS2, CSRP2, CSTA, CXCL1, CXCL8, DBF4, DCK, DDX39A, DHRS2, DKK1, DLGAP5, DNAJC9, DTL, DUSP5, EFHD2,
EIF4E, ENC1, EREG, ESPL1, EXO1, EXOSC9, EZH2, F3, FABP5, FCN1, FEN1, FOSL1, FOXM1, GALNT6, GINS1, GINS2, GMNN, GPRC5A, GTSE1, H2AX, HBD, HELLS, HJURP, HMGB2, HPRT1,
HSPA14, HSPA1A, IER3, IGFBP3, IGHM, JAG1, JPT1, KIF11, KIF14, KIF15, KIF18B, LIG1, LMNB1, LMNB2, LSM6, LTF, LYZ, MAD2L1, MCM10, MCM2, MCM3, MCM4, MCM5, MCM6, MCM7,
MIS18A, MKI67, MMP9, MSH2, MT1E, MT1F, MT1G, MT1H, MT1HL1, MT1X, MT2A, MTERF3, MYBL1, MYBL2, NAV3, NCAPD3, NCAPG, NCAPG2, NCAPH, NEIL3, NLRP2, NOP56, NPY, NUSAP1, ORC6,
OSBPL3, PBK, PCLAF, PCNA, PDSS1, PHLDA1, PHLDA2, PLA2G7, PLAUR, PNP, POLA2, POLE2, POLR3K, POP7, PRC1, PSMD14, PTGDS, RAD51, RAD51AP1, RAD54B, RANBP1, RBM14, RFC2, RFC3, RFC4,
RFWD3, RGS2, RPA2, RPA3, RPIA, RRM1, RRM2, S100A8, S100A9, SEPHS1, SFPQ, SFRP1, SHCBP1, SLC20A1, SMC4, SNRPB, SNRPD1, SNRPG, SPARCL1, SPC25, SPDL1, SRGN, SRSF2, SRSF3, SRSF7,
STK17A, STMN1, SUV39H1, TACC3, TBC1D9, TCL1A, TFRC, TIMELESS, TMPO, TPX2, TRA2B, TRIP13, TUBB2A, TUBB4B, TUBB6, TUBG1, TYMS, UBE2C, UBE2N, VRK1, ZDHHC6, ZWINT
